GSE134431 Skin-UlcerNoHeal Hs DiabeticFoot
Homo sapiens, Enrichr library Diabetes Perturbations GEO 2022

Study: GSE134431
Set type: genes differentially expressed in disease samples or models against controls
Resource: https://appyters.maayanlab.cloud/#/Gene_Expression_T2D_Signatures

Up-regulated or higher (224):
ABCA8, ACSM5, ADAMDEC1, ADCY8, ADH1B, ADORA1, ADRA2B, AGTR1, AIF1, ALDH1A1, ANGPTL5, ANKRD24, ANKRD33B, AOX1, APOD, APOE, ASPNAT, ASXL3, ATP13A5, ATP6V0A4, ATP6V1B1, BCAN, BEX5, BIRC7, BTC,
C1QA, C3, C4B_2, C6, C7, CCL13, CCL14, CCL19, CCL27, CD248, CD8B, CDO1, CEACAM7, CES1, CFD, CHRDL1, CHRM1, CHRM3, CIDEC, CILP, CLDN10, CLDN3, CLDN8, CLEC12B, CLEC2A,
CLU, CNTFR, COL25A1, COL6A5, COL6A6, CORO2B, CRNN, CUX2, CYP1A1, CYP1B1, CYP4B1, CYP4X1, CYP4Z1, CYTL1, DACT2, DAZ1, DBX2, DCD, DCT, DDIT4L, DES, DIO3, DPP4, EDN3, ELANE,
ENTHD1, ERBB4, EXTL1, F10, F5, FABP4, FCGBP, FGF10, FGFBP2, FLG2, FOXI1, FOXJ1, FREM1, G0S2, GCHFR, GFRA1, GJB1, GPD1, GRIA2, GSTA3, HMCN2, HMGCS2, HPSE2, HS6ST3, HSD11B1,
HSPB6, IGFBP5, IGLL5, IGSF10, IRX6, KIF1A, KRT15, KRT19, KRT2, KRT20, KRT39, KRT7, KRT72, KRT73, KRT77, KY, LCE5A, LGR5, LIFR, LRFN5, LRP1B, LRRC26, LTB, LTF, LVRN,
LY75-CD302, LYPD2, MAB21L1, MAPK4, MARCO, MCCD1, MCHR1, MGAM2, MPPED1, MYBPC1, MYEOV, MYH14, MYOC, NANOGP8, NLGN1, NPY1R, NR3C2, NSUN7, OCA2, P2RX1, PADI2, PAX3, PCDH20, PDK4, PHYHIP,
PI16, PIP, PKDCC, PLA2G2A, PLCH1, PLIN4, PLP1, PMEL, PNPLA7, PPP1R1B, PRB1, PRG4, PRKAG3, PTGDR, PTPRT, PTX3, RBP4, RERGL, RGS7BP, RIMS4, ROPN1B, SAA1, SAPCD1, SCARA3, SCARA5,
SCGB1D2, SCGB2A2, SCN4A, SERPINA3, SERPINA5, SIGLEC1, SLAIN1, SLC13A2, SLC24A5, SOD3, SOX10, SP5, SP8, SPDEF, SPHKAP, STMN2, STUM, SYN2, TCEAL2, TENM1, TG, THBS4, TIFAB, TIMP4, TMEM132C,
TNNC1, TRAT1, TRIL, TRPM1, TSPAN8, TTC23L, TXNIP, TYR, TYRP1, UBL4B, USP17L11, USP17L2, VEGFD, VSIG4, VWA3A, WFDC13, WFDC2, WIF1, WNK2, WNT11, XPNPEP2, ZG16B, ZNF536, ZNF727
